Gene set: Fostamatinib (disodium hexahydrate)_BT-474
Species: Homo sapiens
Database: Harmonizome dataset Tahoe Therapeutics Tahoe 100M Perturbation Atlas
Description: Fostamatinib (disodium hexahydrate) perturbation in BT-474 cell line (Tahoe Therapeutics)
Set type: drug perturbation
Association: gene-drug perturbation associations by differential expression of gene following drug perturbation
Measurement: gene expression by RNA-seq

Increased expression (100):
- ZMYND8 (zinc finger MYND-type containing 8)
- ACSS2 (acyl-CoA synthetase short chain family member 2)
- TMEM165 (transmembrane protein 165)
- NDRG1 (N-myc downstream regulated 1)
- FTH1 (ferritin heavy chain 1)
- RPS6KA3 (ribosomal protein S6 kinase A3)
- TSC22D2 (TSC22 domain family member 2)
- GPRC5A (G protein-coupled receptor class C group 5 member A)
- FBXL20 (F-box and leucine rich repeat protein 20)
- NAMPT (nicotinamide phosphoribosyltransferase)
- PTMA (prothymosin alpha)
- MT2A (metallothionein 2A)
- ZFP36L1 (ZFP36 like 1 zinc finger CCCH-type)
- MUC6 (mucin 6, oligomeric mucus/gel-forming (gene/pseudogene))
- FAM13A (family with sequence similarity 13 member A)
- CCNL1 (cyclin L1)
- TOM1L1 (target of myb1 like 1 membrane trafficking protein)
- ZNF292 (zinc finger protein 292)
- P4HA1 (prolyl 4-hydroxylase subunit alpha 1)
- GBE1 (1,4-alpha-glucan branching enzyme 1)
- CEMIP (cell migration inducing hyaluronidase 1)
- UGCG (UDP-glucose ceramide glucosyltransferase)
- ANKRD12 (ankyrin repeat domain 12)
- GRB7 (growth factor receptor bound protein 7)
- VMP1 (vacuole membrane protein 1)
- ACTG1 (actin gamma 1)
- TOP6BL (TOP6B like initiator of meiotic double strand breaks)
- IGFBP5 (insulin like growth factor binding protein 5)
- ESYT2 (extended synaptotagmin 2)
- WSB1 (WD repeat and SOCS box containing 1)
- SPTSSA (serine palmitoyltransferase small subunit A)
- RPL19 (ribosomal protein L19)
- RNF19A (ring finger protein 19A, RBR E3 ubiquitin protein ligase)
- ERO1A (endoplasmic reticulum oxidoreductase 1 alpha)
- FBXO32 (F-box protein 32)
- USP53 (ubiquitin specific peptidase 53)
- ITGA3 (integrin subunit alpha 3)
- SLC38A1 (solute carrier family 38 member 1)
- FOXO3 (forkhead box O3)
- ITGA2 (integrin subunit alpha 2)
- SERPINA3 (serpin family A member 3)
- RTN4 (reticulon 4)
- LRRFIP1 (LRR binding FLII interacting protein 1)
- DSCAM (DS cell adhesion molecule)
- TPD52 (tumor protein D52)
- STXBP1 (syntaxin binding protein 1)
- GRB10 (growth factor receptor bound protein 10)
- PRELID2 (PRELI domain containing 2)
- LDLR (low density lipoprotein receptor)
- VAPA (VAMP associated protein A)
- ELF3 (E74 like ETS transcription factor 3)
- HSD17B12 (hydroxysteroid 17-beta dehydrogenase 12)
- HSP90B1 (heat shock protein 90 beta family member 1)
- YEATS2 (YEATS domain containing 2)
- HILPDA (hypoxia inducible lipid droplet associated)
- PPP2R2A (protein phosphatase 2 regulatory subunit Balpha)
- CDH15 (cadherin 15)
- TMEM123 (transmembrane protein 123)
- FDPS (farnesyl diphosphate synthase)
- NIBAN2 (niban apoptosis regulator 2)
- RAB6A (RAB6A, member RAS oncogene family)
- NCOA3 (nuclear receptor coactivator 3)
- RPS3 (ribosomal protein S3)
- AREG (amphiregulin)
- ANXA2 (annexin A2)
- BIRC3 (baculoviral IAP repeat containing 3)
- KCNK1 (potassium two pore domain channel subfamily K member 1)
- KDM7A (lysine demethylase 7A)
- NUCKS1 (nuclear casein kinase and cyclin dependent kinase substrate 1)
- KTN1 (kinectin 1)
- BNIP3L (BCL2 interacting protein 3 like)
- KLF7 (KLF transcription factor 7)
- PDK3 (pyruvate dehydrogenase kinase 3)
- SETD5 (SET domain containing 5)
- WASL (WASP like actin nucleation promoting factor)
- BBX (BBX high mobility group box domain containing)
- ECT2 (epithelial cell transforming 2)
- CDCP1 (CUB domain containing protein 1)
- ENO1 (enolase 1)
- P4HB (prolyl 4-hydroxylase subunit beta)
- SBF2 (SET binding factor 2)
- HIF1A (hypoxia inducible factor 1 subunit alpha)
- UBA6 (ubiquitin like modifier activating enzyme 6)
- INSIG1 (insulin induced gene 1)
- CCNI (cyclin I)
- SLC22A23 (solute carrier family 22 member 23)
- GAPDH (glyceraldehyde-3-phosphate dehydrogenase)
- CENPF (centromere protein F)
- WASF2 (WASP family member 2)
- ID1 (inhibitor of DNA binding 1)
- EIF2AK3 (eukaryotic translation initiation factor 2 alpha kinase 3)
- RASA2 (RAS p21 protein activator 2)
- TAC4 (tachykinin precursor 4)
- RB1CC1 (RB1 inducible coiled-coil 1)
- B4GALT5 (beta-1,4-galactosyltransferase 5)
- RESF1 (retroelement silencing factor 1)
- ELL2 (elongation factor for RNA polymerase II 2)
- PNISR (PNN interacting serine and arginine rich protein)
- ZNF395 (zinc finger protein 395)
- LYN (LYN proto-oncogene, Src family tyrosine kinase)

Decreased expression (100):
- CDK12 (cyclin dependent kinase 12)
- CATSPERB (catsper channel auxiliary subunit beta)
- TRPS1 (transcriptional repressor GATA binding 1)
- ERBB2 (erb-b2 receptor tyrosine kinase 2)
- THSD4 (thrombospondin type 1 domain containing 4)
- NEDD4L (NEDD4 like E3 ubiquitin protein ligase)
- ACACA (acetyl-CoA carboxylase alpha)
- ASPH (aspartate beta-hydroxylase)
- NTN4 (netrin 4)
- SRCIN1 (SRC kinase signaling inhibitor 1)
- PTPRK (protein tyrosine phosphatase receptor type K)
- HNRNPA2B1 (heterogeneous nuclear ribonucleoprotein A2/B1)
- FNDC3A (fibronectin type III domain containing 3A)
- RIMS2 (regulating synaptic membrane exocytosis 2)
- ITCH (itchy E3 ubiquitin protein ligase)
- PTK2 (protein tyrosine kinase 2)
- TRAPPC9 (trafficking protein particle complex subunit 9)
- ZFAND3 (zinc finger AN1-type containing 3)
- TRIO (trio Rho guanine nucleotide exchange factor)
- RAB22A (RAB22A, member RAS oncogene family)
- ENAH (ENAH actin regulator)
- CCND1 (cyclin D1)
- DDX5 (DEAD-box helicase 5)
- ST3GAL1 (ST3 beta-galactoside alpha-2,3-sialyltransferase 1)
- CLTC (clathrin heavy chain)
- GLCCI1 (glucocorticoid induced 1)
- FNDC3B (fibronectin type III domain containing 3B)
- RARRES1 (retinoic acid receptor responder 1)
- DNAH14 (dynein axonemal heavy chain 14)
- CEP250 (centrosomal protein 250)
- LOC112694756 (uncharaterized LOC112694756)
- LASP1 (LIM and SH3 protein 1)
- SMYD3 (SET and MYND domain containing 3)
- HSPA5 (heat shock protein family A (Hsp70) member 5)
- ALCAM (activated leukocyte cell adhesion molecule)
- TBC1D8 (TBC1 domain family member 8)
- EIF4G2 (eukaryotic translation initiation factor 4 gamma 2)
- EXT1 (exostosin glycosyltransferase 1)
- EHMT1 (euchromatic histone lysine methyltransferase 1)
- LGALS12 (galectin 12)
- MED13L (mediator complex subunit 13L)
- PATJ (PATJ crumbs cell polarity complex component)
- MLLT6 (MLLT6, PHD finger containing)
- PBX1 (PBX homeobox 1)
- PAWR (pro-apoptotic WT1 regulator)
- PPP6R3 (protein phosphatase 6 regulatory subunit 3)
- ASCC3 (activating signal cointegrator 1 complex subunit 3)
- APP (amyloid beta precursor protein)
- GNB1 (G protein subunit beta 1)
- INTS6 (integrator complex subunit 6)
- SEPTIN9 (septin 9)
- INPP4B (inositol polyphosphate-4-phosphatase type II B)
- ARIH1 (ariadne RBR E3 ubiquitin protein ligase 1)
- GRHL2 (grainyhead like transcription factor 2)
- POTEF (POTE ankyrin domain family member F)
- LARP4B (La ribonucleoprotein 4B)
- LPP (LIM domain containing preferred translocation partner in lipoma)
- RPL23 (ribosomal protein L23)
- IL1RAPL2 (interleukin 1 receptor accessory protein like 2)
- PSMD3 (proteasome 26S subunit, non-ATPase 3)
- MYOF (myoferlin)
- AHR (aryl hydrocarbon receptor)
- NRP1 (neuropilin 1)
- PRRC2C (proline rich coiled-coil 2C)
- UQCC1 (ubiquinol-cytochrome c reductase complex assembly factor 1)
- SLC12A2 (solute carrier family 12 member 2)
- TBL1XR1 (TBL1X/Y related 1)
- STXBP4 (syntaxin binding protein 4)
- DUSP16 (dual specificity phosphatase 16)
- TMSB4X (thymosin beta 4 X-linked)
- RABGAP1 (RAB GTPase activating protein 1)
- PMEPA1 (prostate transmembrane protein, androgen induced 1)
- INSR (insulin receptor)
- PRRC2B (proline rich coiled-coil 2B)
- VCP (valosin containing protein)
- ARF1 (ARF GTPase 1)
- CLIP1 (CAP-Gly domain containing linker protein 1)
- ANKRD36C (ankyrin repeat domain 36C)
- CUX1 (cut like homeobox 1)
- EEF2 (eukaryotic translation elongation factor 2)
- DIP2B (DIP2 acetate--CoA ligase B (putative))
- VPS13B (vacuolar protein sorting 13 homolog B)
- ANK3 (ankyrin 3)
- NFIA (nuclear factor I A)
- AGAP1 (ArfGAP with GTPase domain, ankyrin repeat and PH domain 1)
- PLEC (plectin)
- CYP1B1 (cytochrome P450 family 1 subfamily B member 1)
- HNRNPU (heterogeneous nuclear ribonucleoprotein U)
- OLA1 (Obg like ATPase 1)
- PHF20L1 (PHD finger protein 20 like 1)
- ZNF207 (zinc finger protein 207)
- COBL (cordon-bleu WH2 repeat protein)
- LRRC59 (leucine rich repeat containing 59)
- EFNA5 (ephrin A5)
- FASN (fatty acid synthase)
- PRKCA (protein kinase C alpha)
- SETX (senataxin)
- RTF2 (replication termination factor 2)
- HERC4 (HECT and RLD domain containing E3 ubiquitin protein ligase 4)
- SP100 (SP100 nuclear body protein)
